Set: BRD-A46747628_-666_HEPG2_6.0_h_10.0_um
Species: Homo sapiens
Database: Harmonizome dataset LINCS L1000 CMAP Signatures of Differentially Expressed Genes for Small Molecules
Set type: small molecule perturbation
Association: gene-small molecule associations by differential expression of gene following small molecule perturbation
Measurement: gene expression by L1000 assay

Increased expression (89):
1060P11.3, ADGRG6, AHSG, AKAP8L, ALCAM, ANXA3, APOA2, APOLD1, AREG, ARID4B, ASPN, ATF1, ATF3, ATP1B1, BCL6, BIRC2, CCN1, CD36, CEACAM1, CFLAR, CHIC2, CLU, COL11A1, COL18A1, COL5A2,
COL9A3, CPVL, CSGALNACT1, CSRP2, CST1, CTSB, CXCL8, DKK1, DUSP1, DUSP6, EDN1, EFNA1, EGFR, EGR1, EIF2S3, ELF1, F2RL1, F5, FGFR3, FGG, FNDC3B, GADD45A, GADD45B, GSTM3, HES1,
HHEX, ICAM1, IER3, IGF1R, IGFBP1, IL6ST, KLF9, LEF1, MAN2A1, MAP7, MBNL2, MED13, MYO10, PAX6, PDLIM5, PHACTR2, PKN2, PLOD2, PSPH, PTP4A1, RBP1, RCAN1, RNF13, RNF43, SAT1,
SERPINA3, SH3BP4, SOX9, SPARC, SPINK2, SPRY1, TF, TFF3, TGIF1, TMEM123, TNS3, TXNIP, VNN1, ZFP36L2

Decreased expression (56):
- ADGRL2 (adhesion G protein-coupled receptor L2)
- AHNAK2 (AHNAK nucleoprotein 2)
- ANK2 (ankyrin 2)
- ANXA6 (annexin A6)
- ARMCX1 (armadillo repeat containing X-linked 1)
- ARPC2 (actin related protein 2/3 complex subunit 2)
- ARPP19 (cAMP regulated phosphoprotein 19)
- C14orf132 (chromosome 14 open reading frame 132)
- C6orf62 (chromosome 6 open reading frame 62)
- CAV1 (caveolin 1)
- CDC25B (cell division cycle 25B)
- CEP15 (centrosomal protein 15)
- CYP4B1 (cytochrome P450 family 4 subfamily B member 1)
- DCLK1 (doublecortin like kinase 1)
- DES (desmin)
- DNAJB1 (DnaJ heat shock protein family (Hsp40) member B1)
- DNAJB6 (DnaJ heat shock protein family (Hsp40) member B6)
- DND1 (DND microRNA-mediated repression inhibitor 1)
- DPYSL2 (dihydropyrimidinase like 2)
- EIF5 (eukaryotic translation initiation factor 5)
- FAR2 (fatty acyl-CoA reductase 2)
- FLG (filaggrin)
- FSCN1 (fascin actin-bundling protein 1)
- GATA3 (GATA binding protein 3)
- GPNMB (glycoprotein nmb)
- HPGD (15-hydroxyprostaglandin dehydrogenase)
- HSPA1A (heat shock protein family A (Hsp70) member 1A)
- HSPA2 (heat shock protein family A (Hsp70) member 2)
- HSPA6 (heat shock protein family A (Hsp70) member 6)
- HSPA8 (heat shock protein family A (Hsp70) member 8)
- IGKC (immunoglobulin kappa constant)
- JCHAIN (joining chain of multimeric IgA and IgM)
- JPT1 (Jupiter microtubule associated homolog 1)
- KIFBP (kinesin family binding protein)
- LPCAT1 (lysophosphatidylcholine acyltransferase 1)
- MLPH (melanophilin)
- NPRL2 (NPR2 like, GATOR1 complex subunit)
- NQO1 (NAD(P)H quinone dehydrogenase 1)
- PCSK1 (proprotein convertase subtilisin/kexin type 1)
- PDZK1IP1 (PDZK1 interacting protein 1)
- PRKCB (protein kinase C beta)
- PRUNE2 (prune homolog 2 with BCH domain)
- PSIP1 (PC4 and SRSF1 interacting protein 1)
- PTN (pleiotrophin)
- RNF167 (ring finger protein 167)
- RPL10 (ribosomal protein L10)
- RTN2 (reticulon 2)
- SCNN1A (sodium channel epithelial 1 subunit alpha)
- SFN (stratifin)
- SLC1A1 (solute carrier family 1 member 1)
- STEAP3 (STEAP3 metalloreductase)
- STX1A (syntaxin 1A)
- SYBU (syntabulin)
- TUBA4A (tubulin alpha 4a)
- TXNDC9 (thioredoxin domain containing 9)
- ZW10 (zw10 kinetochore protein)
